# AA-14-VK39_10uM

Organism: Homo sapiens
Source: Harmonizome dataset NIBR DRUG-seq U2OS MoA Box Gene Expression Profiles
Set type: drug perturbation
Association: gene-drug perturbation associations by differential expression of gene following drug perturbation
Measurement: gene expression by RNA-seq

Dose=10uM, N-[4-[[(2S,3S,4R,5R)-5-(6-aminopurin-9-yl)-3,4-dihydroxyoxolan-2-yl]methylsulfanyl]butyl]-N-[[3-(4-chlorophenyl)phenyl]methyl]-3-methyl-3-(2,4,5-trimethyl-3,6-dioxocyclohexa-1,4-dien-1-yl)butanamide (Novartis, 137333447)

Increased expression (110):
- EIF4EBP1 (eukaryotic translation initiation factor 4E binding protein 1)
- UPP1 (uridine phosphorylase 1)
- SCD (stearoyl-CoA desaturase)
- ATF4 (activating transcription factor 4)
- DDIT4 (DNA damage inducible transcript 4)
- BLVRB (biliverdin reductase B)
- TIMP1 (TIMP metallopeptidase inhibitor 1)
- FTL (ferritin light chain)
- ECI1 (enoyl-CoA delta isomerase 1)
- SLC3A2 (solute carrier family 3 member 2)
- RPS27 (ribosomal protein S27)
- GSTP1 (glutathione S-transferase pi 1)
- SSR4 (signal sequence receptor subunit 4)
- RPL37 (ribosomal protein L37)
- RPL13A (ribosomal protein L13a)
- RPL18A (ribosomal protein L18a)
- TRIB3 (tribbles pseudokinase 3)
- FTH1 (ferritin heavy chain 1)
- MZT2B (mitotic spindle organizing protein 2B)
- RPL15 (ribosomal protein L15)
- C12orf57 (chromosome 12 open reading frame 57)
- RPL28 (ribosomal protein L28)
- ASS1 (argininosuccinate synthase 1)
- PYCR1 (pyrroline-5-carboxylate reductase 1)
- SLC1A5 (solute carrier family 1 member 5)
- NUPR1 (nuclear protein 1, transcriptional regulator)
- FAU (FAU ubiquitin like and ribosomal protein S30 fusion)
- GPX4 (glutathione peroxidase 4)
- RHOG (ras homolog family member G)
- PHGDH (phosphoglycerate dehydrogenase)
- SH3D19 (SH3 domain containing 19)
- TRMT112 (tRNA methyltransferase activator subunit 11-2)
- PCK2 (phosphoenolpyruvate carboxykinase 2, mitochondrial)
- NDUFB7 (NADH:ubiquinone oxidoreductase subunit B7)
- CHAC1 (ChaC glutathione specific gamma-glutamylcyclotransferase 1)
- RPS5 (ribosomal protein S5)
- MRPL13 (mitochondrial ribosomal protein L13)
- HMGA1 (high mobility group AT-hook 1)
- BLOC1S1 (biogenesis of lysosomal organelles complex 1 subunit 1)
- RPS15A (ribosomal protein S15a)
- RPS2 (ribosomal protein S2)
- RPLP0 (ribosomal protein lateral stalk subunit P0)
- HSD17B10 (hydroxysteroid 17-beta dehydrogenase 10)
- MDK (midkine)
- RPS18 (ribosomal protein S18)
- RPL41 (ribosomal protein L41)
- RACK1 (receptor for activated C kinase 1)
- TSTD1 (thiosulfate sulfurtransferase like domain containing 1)
- KRT18 (keratin 18)
- EIF1 (eukaryotic translation initiation factor 1)
- TSPO (translocator protein)
- DHCR7 (7-dehydrocholesterol reductase)
- IFITM3 (interferon induced transmembrane protein 3)
- COX5B (cytochrome c oxidase subunit 5B)
- NENF (neudesin neurotrophic factor)
- TMSB10 (thymosin beta 10)
- RPL37A (ribosomal protein L37a)
- S100A11 (S100 calcium binding protein A11)
- RPS15 (ribosomal protein S15)
- SCAND1 (SCAN domain containing 1)
- RPSA (ribosomal protein SA)
- SERF2 (small EDRK-rich factor 2)
- EEF1D (eukaryotic translation elongation factor 1 delta)
- NDUFS8 (NADH:ubiquinone oxidoreductase core subunit S8)
- S100A6 (S100 calcium binding protein A6)
- MZT2A (mitotic spindle organizing protein 2A)
- S100A9 (S100 calcium binding protein A9)
- YIF1A (Yip1 interacting factor homolog A, membrane trafficking protein)
- HRK (harakiri, BCL2 interacting protein)
- HAX1 (HCLS1 associated protein X-1)
- RPL8 (ribosomal protein L8)
- UBB (ubiquitin B)
- FADS2 (fatty acid desaturase 2)
- A4GALT (alpha 1,4-galactosyltransferase (P1PK blood group))
- APRT (adenine phosphoribosyltransferase)
- RPLP2 (ribosomal protein lateral stalk subunit P2)
- CEBPB (CCAAT enhancer binding protein beta)
- VPS28 (VPS28 subunit of ESCRT-I)
- RPL10A (ribosomal protein L10a)
- RPS3 (ribosomal protein S3)
- RPL18 (ribosomal protein L18)
- ALKBH7 (alkB homolog 7, RNA demethylase)
- NNMT (nicotinamide N-methyltransferase)
- LARP6 (La ribonucleoprotein 6, translational regulator)
- ITM2C (integral membrane protein 2C)
- PPDPF (pancreatic progenitor cell differentiation and proliferation factor)
- POLD2 (DNA polymerase delta 2, accessory subunit)
- SLC7A11 (solute carrier family 7 member 11)
- SYTL1 (synaptotagmin like 1)
- NDUFB11 (NADH:ubiquinone oxidoreductase subunit B11)
- GAPDH (glyceraldehyde-3-phosphate dehydrogenase)
- COX6B1 (cytochrome c oxidase subunit 6B1)
- TAF10 (TATA-box binding protein associated factor 10)
- CST3 (cystatin C)
- RABAC1 (Rab acceptor 1)
- FKBP9 (FKBP prolyl isomerase 9)
- C19orf33 (chromosome 19 open reading frame 33)
- NDUFS4 (NADH:ubiquinone oxidoreductase subunit S4)
- GADD45GIP1 (GADD45G interacting protein 1)
- UBA52 (ubiquitin A-52 residue ribosomal protein fusion product 1)
- MEA1 (male-enhanced antigen 1)
- FASN (fatty acid synthase)
- POLR2I (RNA polymerase II subunit I)
- AKR1A1 (aldo-keto reductase family 1 member A1)
- QPRT (quinolinate phosphoribosyltransferase)
- SEC61A1 (SEC61 translocon subunit alpha 1)
- PHPT1 (phosphohistidine phosphatase 1)
- SQSTM1 (sequestosome 1)
- SLC12A9 (solute carrier family 12 member 9)
- DPM3 (dolichyl-phosphate mannosyltransferase subunit 3, regulatory)

Decreased expression (25):
ACTG1, TPM1, JPT1, POTEF, TAGLN, RRM2, HNRNPA2B1, RBM3, SRP9, DNAJC5, MCM3, PSMD2, VPS72, SRSF2, CAPN2, CALM2, GNB1, RAN, STMN1, EIF4G2, DHRS2, CCT2, HSPA1A, COTL1, WNT11

Link: https://pubchem.ncbi.nlm.nih.gov/compound/137333447
